Organism: Homo sapiens
Source: Enrichr library RNAseq Automatic GEO Signatures Human
Set type: genes differentially expressed between conditions of a GEO RNA-seq study

Up-regulated or higher (250):
ABCA12, ABCC3, ABTB2, ACE2, ACOX2, AF011889.5, AL365273.1, ALDH3B2, ALDH4A1, ALDH6A1, AMBP, ANXA1, ANXA6, ARHGDIB, ARRB1, ASS1, ATP2C2, B3GNT3, B4GALT1, BCAM, BCL3, BCL6, BCO1, BNIPL, BSPRY,
C9orf152, CA8, CACNA1D, CAMK2N1, CANT1, CAPN13, CAPN2, CAPN8, CARD14, CCN5, CD22, CD24, CD44, CD55, CDC42EP4, CEP15, CHST11, CHST3, CKMT1B, CLDN9, CLEC2D, CLIC3, CLU, COL9A2, CPAMD8,
CRACR2B, CSF1R, CTSD, CXXC5, CYP2T1P, DDIT4, DHRS2, DHTKD1, DIABLO, DLX3, DNAI1, DNASE1L2, DOK7, DSCAM, DUSP16, DUSP4, DUSP5, ECE1, EEIG1, ELAPOR1, EMP1, EMP2, ENTPD1, EP300, EPS8L1,
ERMP1, ESPN, FAM178B, FAM25A, FER1L4, FOLR1, FRMD4A, FXYD3, GALNT6, GAN, GBP2, GDF15, GGT5, GLUL, GRAMD2A, GRHL1, H1-10, HERPUD1, IDS, IFT122, IGHE, IGSF22, IGSF9, INAVA, INHBB,
IRF2BP2, ITPRIP, JUP, KCNJ12, KCNN4, KIAA1217, KRT18, KRT7, KRT81, KRT86, L1CAM, LAMA3, LASP1, LGALS3, LIPH, LITAF, LMCD1, LRRC10B, LRTM2, LY6D, LY6E, LYPD3, LYPD6, LYPD6B, MB,
MGAT4A, MGLL, MROH3P, MSX2, MT-CO1, MUC5B, MUCL1, MYBPH, MYEOV, NCCRP1, NCOA3, NDRG1, NECTIN1, NECTIN2, NEURL1, NHERF1, NUPR1, OLFML3, ONECUT2, P2RY2, PADI4, PALM3, PCED1B, PHEX, PKP1,
PLAAT2, PLD1, PLEKHA6, PLK2, PNKD, PPFIBP2, PPT1, PREX1, PRLR, PROB1, PROM2, PSCA, RAB3D, RAPH1, RASA3, RBBP8NL, RBM47, RHOB, RHOV, RIPOR3, RNF13, RNF152, RNF24, RP11-295K3.1, RP11-61L23.2,
RP11-705C15.2, RTN4RL1, S100A13, S100A14, S100A16, S100P, S1PR3, SCNN1A, SDC4, SEMA3B, SERPINA1, SH3TC2, SLC16A4, SLC16A5, SLC26A2, SLC2A1, SLC44A2, SLC4A8, SLC7A8, SLC9A1, SLC9D1, SLPI, SLURP1, SORL1, SPNS2,
SRMS, ST6GAL1, ST6GALNAC2, STARD10, STARD13, STC2, STOM, STX3, SUCO, SULT2B1, SUSD2, TCAF2P1, TENT5B, TENT5C, TFAP2C, TGM1, TGM2, TH, TIMP3, TLN2, TMEM205, TMEM79, TMEM86A, TMPRSS13, TMT1A,
TNK2, TOB1, TPSP2, TRIM16, TSKU, TSPAN1, TSPAN15, TSPAN4, TTC39A, TTYH1, TXNIP, UCP2, UGT1A1, UGT1A3, UGT1A6, UPK2, UPK3BL1, VASN, VAV3, VTN, WHRN, WNT6, ZG16B, ZMIZ1, ZNF185

Down-regulated or lower (250):
GKAP1, FOXP1, CD83, LGI2, FNDC5, AADAC, SH2B3, NECAB2, KLHL23, RFLNB, KBTBD11, STRN3, MYCBP2, TRUB1, IKBIP, CHST10, LHX2, ZNF275, PKDCC, GPRIN1, SHOX2, NKX3-2, RAB11FIP5, MARVELD1, KCNJ3,
CCDC88A, COL24A1, GCA, CYLD, ISM2, HAS3, CDCA4, CAMK1, ADAP2, PALD1, BDNF, CYP24A1, TAP1, TSPAN33, PROCR, CADPS2, PCDHGB5, NEK7, NFIX, ABCG4, NCKAP5L, MVB12B, PHLPP2, EIF5A2, PHF12,
ZBED1, LRP4, EOGT, ANKRD42, PLEKHB1, TRPC1, ARX, CYP26A1, KATNAL1, ENO2, DPYSL5, SLC45A3, MAP1B, ADCK2, MCOLN3, ATRNL1, HHEX, OGFR, WNT11, KBTBD2, SP9, EPHX4, C1QL4, WDR38, FHIP2A,
FAM149A, ZNF678, RAB27A, COPZ2, DTX3L, BBS10, SEPTIN5, REEP1, CCDC68, PCBP4, FAS, SEPTIN6, ZC3H12C, RBPMS2, IGSF10, ADGRB1, ACAD11, ARID3B, BAZ1A, TRIM44, DNAJB5, RNF166, ACSL4, KCNH2, RFK,
PYGO1, MRGBP, OGFRL1, ITM2C, TESC, COL6A1, CCPG1, NUP42, CARMIL2, GRID1, PIP4K2B, SLC7A2, AGPAT3, SPATA13, PNMA1, SPRED1, ROR1, EOMES, KAT2B, PMP22, CTNNAL1, HEYL, SEPTIN3, CDK2AP1, HOXB6,
PIP5K1A, FKBP1B, BMAL2, SEMA6A, DENND2C, MIER3, DMTN, IFIT5, ITGA6, LBR, CAMK2N2, PRMT1, STXBP5, TMEM121, HOXB9, LIX1L, CCNE1, REEP2, IGSF8, RPRM, MAN1A1, C5orf15, F2R, IL15RA, KIF7,
PRAME, LIG4, CDC42EP3, PCDHAC2, GFI1, MEN1, TNIK, NELL2, DBNDD2, PAWR, CMPK2, GFRA1, CYP26B1, SCML1, EID1, FAM8A1, LRRC8C, ZHX3, COL5A2, TUBB4A, CPNE2, NKD2, DMP1, ZBTB47, MRPL28,
PRKD2, HLA-A, GREB1L, SMARCD1, RASL10B, BRSK1, AKAP5, INPP1, PDGFRL, ADM, KHK, SGTB, HOXD8, BAK1, GPRC5B, DCBLD1, GRM2, MSANTD3-TMEFF1, TMEM121B, BRSK2, SLC4A10, PPP4R4, RNFT1, GSAP, C9orf40,
ZNF512B, TMEM74B, TAP2, SNTA1, GAREM2, RNF138, RGPD6, TENT4A, FAM169A, ARL2BP, FHOD3, FST, FGB, SHH, COCH, SYDE1, TRAF1, CMTM3, MEIOC, RAMP2, DSTYK, RIMBP3C, GNB5, NFKBIZ, TRMT10A,
MATN3, RSAD2, PLEKHM3, UNC5C, UBE2E3, PRELID2, EPB41L2, SYPL2, HSPE1, ARHGAP19, MAP3K15, NPTX1, EHBP1L1, CSPG5, NFKB1, TP53I3, LRRC3, ASPHD2, PCDH8, MEF2A, DLK2, CPQ, CEP85L, CXCL16, ADAMTS9

Gene list: Silencing P300 Mcf7 Study GSE109957 1
Study: GSE109957
